Organism: Homo sapiens
Source: Harmonizome dataset LINCS L1000 CMAP Signatures of Differentially Expressed Genes for Small Molecules
Set type: small molecule perturbation
Association: gene-small molecule associations by differential expression of gene following small molecule perturbation
Measurement: gene expression by L1000 assay

Increased expression (30):
1060P11.3 ABAT CCNE2 CDKN1A CPM CTSC ETV1 FOSB GDF15 GREM1 H2BC8 H4C3 HLA-DQA1 HSPA1A IFI6 KRAS LEPROT LMO3 MFAP5 MMP1 OSBPL8 PTPRD RPL37A RPS11 SEMA6A
SPON1 SSBP2 TES TXNIP VIM

Decreased expression (37):
ACTA2, AKR1B10, ANK3, ATP1A1, ATP8A1, CA12, CAMK2N1, CCL2, CD24, COXFA4L2, CRISP3, CSTA, DEPP1, DKK1, EMP2, FGG, GPI, HBB, HES1, ID1, KRT14, KYNU, LPL, MRPS2, NRN1,
PLAC8, PODXL, RFTN1, RNASE2, S100A2, S100A7, SLC39A14, SORL1, SOX9, TBX2, VCAM1, ZBTB18

Gene set: BRD-K64890080_BI-2536_SKBR3_3_h_0.04_um
